# arcaine-4974

Organism: Homo sapiens
Source: Harmonizome dataset CMAP Signatures of Differentially Expressed Genes for Small Molecules
Set type: small molecule perturbation
Association: gene-small molecule associations by differential expression of gene following small molecule perturbation
Measurement: gene expression by microarray

Increased expression (99):
TLE3 HNRNPA3P1 GPR27 PAPOLA TRIO MUC3A CAPN9 HIRA DTX2 GNG7 BAZ2A CD82 CLCN7 HERC5 CDC42EP1 HOXB2 SIRT3 S100A8 KCNH2 KIAA0319L RPLP2 MYCL WSB1 YIF1B EPHA1
ZNF493 VPS41 MTM1 ING2 TNKS2 RETREG1 HEATR1 SAYSD1 CD36 SEC14L5 DHRS12 UBE2B OSGIN1 HMOX1 ARTN ARHGAP44 MMP3 AUTS2 RAD23B PIP5K1A APOM PIGC ECPAS EML2 STON1
SNTA1 GPR137 ZER1 OPRPN PDE3B QTRT1 MINK1 SLC35D1 KHSRP ARNT RRN3P1 IFIT1 MARK4 RBM19 SPHK2 SERPINA5 CXCR4 ZFHX4 S100A7 TUBA4B POU4F2 RAD54L2 SEMA3F SMG7 HOMER3
CNTN1 RARG CCDC85C CPS1 AQP3 LENEP CENPO TLR5 SULT4A1 ZFP36L1 ING4 HAAO POMT2 GAMT NF2 DMPK FGD1 SLC7A1 TNFAIP1 APBA2 CD6 CCNO FBXO41 CCR5

Decreased expression (99):
CLSTN2, CRIP1, NES, GABRA2, ARL15, CASZ1, BIRC3, RNF39, SAMD9, CD34, TRAIP, ARHGDIB, CTDP1, C5AR2, VEGFC, DYSF, BAHD1, HIVEP3, TH, HOXC5, CEMIP, TAF4B, MACF1, ZNF747, MYF5,
CHPF, SKI, TCTA, MCTP1, ERN2, FBXW7, TRIM21, ZNF304, TAF15, GDAP2, PLCD1, ZNF551, ZNF516, LRP2, DNAJC28, UNC119, TOP6BL, TGFB1I1, DGKE, FILIP1L, UBXN6, ADAP2, ZNF639, ZNF571, POM121,
SCN1B, SLC47A1, F3, FOXN2, RAB3D, GID4, IFI27, IRF2BP1, PAQR4, HTR1E, TIGD6, HOXA5, BCL2A1, MRPL41, MVP, HP1BP3, PRPH, GOLGA8B, BRAF, GEM, TMEM212, ZNF16, MAPKBP1, HAMP, POLL,
RPAP1, PDE8B, RAB30, NALF1, TOM1, FBXL6, ZNF10, TUBA3C, TESC, TMEM121, CA11, CA5BP1, DVL1, C19orf73, FARP2, FRK, TBC1D19, VPS50, H2BC17, H2AC16, GPR157, PITX2, GNAZ, TMC5
